CPC009 A549 6H-wortmannin-10.0
Homo sapiens, Enrichr library LINCS L1000 Chem Pert

Set type: genes differentially expressed after treatment with a drug or compound
Resource: https://clue.io/

Up-regulated or higher (122):
AAGAB ABLIM1 ACSF2 ACSL1 ACTG1 ADAR ADCYAP1 ADD1 ADD3 AGK AK2 AKAP13 ALDH2 ANKMY1 ANP32A ANP32E APBB1 ARHGAP12 ARHGAP33 ARHGAP4 ARID1A ARID5B ART1 ASF1B ATF4
B4GALT4 B9D2 BAIAP2 BCAS3 BCKDK BCL10 BDKRB2 BHMT2 BIRC2 BRCA2 BTBD3 C11orf71 CA14 CACNG5 CAMK1G CAPN1 CAPN10 CARMIL1 CBLL1 CCDC59 CCDC6 CCDC81 CD209 CD33 CD47
CDC20 CDC45 CDV3 CENPM CFH CGGBP1 CGREF1 CHRNG CLEC16A CLEC4A CLOCK COL1A1 COPS7B CPS1 CTTN DCAF6 DENR DHRS12 DHRS7 DPM2 DUSP22 EI24 EIF3M EIF4E EMC7
EOLA1 EPHA3 ERAP1 ETV2 FAM182B FOXI1 FSCN1 FZD2 GFAP GLO1 GLRX GLUL GNAI3 GTF2H3 H2BC21 HAX1 HK1 IL13RA1 INPP5D KIF1C KRT5 LILRB3 LMO4 MAMLD1 MFSD1
MPC2 MVB12B NOS3 NPHP4 NR3C1 NTRK2 PIK3R3 PLEKHH3 PLK1 PRCP PROS1 PTK2B RAP1GAP RBPJ REG1CP SUB1 TAF4 TBC1D31 TLCD3A TMEM223 TRIM13 UGCG

Down-regulated or lower (78):
- ABCA1 (ATP binding cassette subfamily A member 1)
- ABHD6 (abhydrolase domain containing 6, acylglycerol lipase)
- ADAM3A (ADAM metallopeptidase domain 3A (pseudogene))
- ADCK2 (aarF domain containing kinase 2)
- AGGF1 (angiogenic factor with G-patch and FHA domains 1)
- AKAP13 (A-kinase anchoring protein 13)
- AKTIP (AKT interacting protein)
- ALAD (aminolevulinate dehydratase)
- ALDOB (aldolase, fructose-bisphosphate B)
- AMH (anti-Mullerian hormone)
- AOAH (acyloxyacyl hydrolase)
- AOX1 (aldehyde oxidase 1)
- ASF1A (anti-silencing function 1A histone chaperone)
- ASS1 (argininosuccinate synthase 1)
- ATP5MJ (ATP synthase membrane subunit j)
- ATP8B2 (ATPase phospholipid transporting 8B2)
- BBLN (bublin coiled coil protein)
- BMAL1 (basic helix-loop-helix ARNT like 1)
- BRD3OS (BRD3 opposite strand)
- BTD (biotinidase)
- C2 (complement C2)
- CALM1 (calmodulin 1)
- CAPNS1 (calpain small subunit 1)
- CCNF (cyclin F)
- CETP (cholesteryl ester transfer protein)
- CHRNA2 (cholinergic receptor nicotinic alpha 2 subunit)
- CHST3 (carbohydrate sulfotransferase 3)
- CLN5 (CLN5 lysosomal BMP synthase)
- COPB2 (coat protein complex I subunit beta 2)
- CREBBP (CREB binding lysine acetyltransferase)
- CSGALNACT2 (chondroitin sulfate N-acetylgalactosaminyltransferase 2)
- CST5 (cystatin D)
- DEPDC5 (DEP domain containing 5, GATOR1 subcomplex subunit)
- DHRS7B (dehydrogenase/reductase 7B)
- DLGAP1 (DLG associated protein 1)
- DLK1 (delta like non-canonical Notch ligand 1)
- DRAM1 (DNA damage regulated autophagy modulator 1)
- EED (embryonic ectoderm development)
- ELF4 (E74 like ETS transcription factor 4)
- EPHB2 (EPH receptor B2)
- EVA1B (eva-1 homolog B)
- FAHD2A (fumarylacetoacetate hydrolase domain containing 2A)
- FAM149B1 (family with sequence similarity 149 member B1)
- FASTKD1 (FASTK mitochondrial RNA regulator 1)
- FBXO46 (F-box protein 46)
- FCGR2B (Fc gamma receptor IIb)
- FGA (fibrinogen alpha chain)
- FGFR2 (fibroblast growth factor receptor 2)
- FRS3 (fibroblast growth factor receptor substrate 3)
- GABRE (gamma-aminobutyric acid type A receptor subunit epsilon)
- GALE (UDP-galactose-4-epimerase)
- GDI2 (GDP dissociation inhibitor 2)
- GYG2 (glycogenin 2)
- HMG20B (high mobility group 20B)
- IFNA2 (interferon alpha 2)
- IL16 (interleukin 16)
- ITGA2 (integrin subunit alpha 2)
- ITGB4 (integrin subunit beta 4)
- KRT31 (keratin 31)
- LAMA3 (laminin subunit alpha 3)
- LINC01565 (long independently transcribed non-coding RNA 1565)
- LPGAT1 (lysophosphatidylglycerol acyltransferase 1)
- MBNL1 (muscleblind like splicing regulator 1)
- MPP3 (MAGUK p55 scaffold protein 3)
- MYO1F (myosin IF)
- NCAPD2 (non-SMC condensin I complex subunit D2)
- NRAS (NRAS proto-oncogene, GTPase)
- PARM1 (prostate androgen-regulated mucin-like protein 1)
- PLSCR1 (phospholipid scramblase 1)
- REEP4 (receptor accessory protein 4)
- RIMS2 (regulating synaptic membrane exocytosis 2)
- RPL18 (ribosomal protein L18)
- SCP2 (sterol carrier protein 2)
- SH3BP5 (SH3 domain binding protein 5)
- SOD2 (superoxide dismutase 2)
- SPINK2 (serine peptidase inhibitor Kazal type 2)
- SRC (SRC proto-oncogene, non-receptor tyrosine kinase)
- TDRD3 (tudor domain containing 3)
